Main mentioned features review lncrnas, PMC4894931 (Table1)
Homo sapiens, Enrichr library Table Mining of CRISPR Studies

Study: PMC4894931
Set type: hits from tables of published CRISPR screens

Genes (37):
- CASC15 (cancer susceptibility 15)
- CASC19 (cancer susceptibility 19)
- CDKN2A (cyclin dependent kinase inhibitor 2A)
- CDKN2B (cyclin dependent kinase inhibitor 2B)
- CDR1 (cerebellar degeneration related 1)
- CEBPA (CCAAT enhancer binding protein alpha)
- CNBD2 (cyclic nucleotide binding domain containing 2)
- CRYBA4 (crystallin beta A4)
- ECM1 (extracellular matrix protein 1)
- FOXA2 (forkhead box A2)
- FOXF1 (forkhead box F1)
- FRMD8 (FERM domain containing 8)
- GMEB1 (glucocorticoid modulatory element binding protein 1)
- HEATR6 (HEAT repeat containing 6)
- HOXA1 (homeobox A1)
- HOXA13 (homeobox A13)
- IFNG (interferon gamma)
- IGF2R (insulin like growth factor 2 receptor)
- IL17B (interleukin 17B)
- MAT2A (methionine adenosyltransferase 2A)
- NEDD1 (NEDD1 gamma-tubulin ring complex targeting factor)
- OR10H1 (olfactory receptor family 10 subfamily H member 1)
- P21
- PMEPA1 (prostate transmembrane protein, androgen induced 1)
- POU3F2 (POU class 3 homeobox 2)
- RNA5SP514 (RNA, 5S ribosomal pseudogene 514)
- RSL1D1 (ribosomal L1 domain containing 1)
- RTL1 (retrotransposon Gag like 1)
- SAFB2 (scaffold attachment factor B2)
- SMAD3 (SMAD family member 3)
- TCF21 (transcription factor 21)
- TCF7 (transcription factor 7)
- TCL1A (TCL1 family AKT coactivator A)
- TSIX (TSIX transcript, XIST antisense RNA)
- UBE2E3 (ubiquitin conjugating enzyme E2 E3)
- XIST (X inactive specific transcript)
- ZDHHC15 (zDHHC palmitoyltransferase 15)
